CARM1
Homo sapiens, CM4AI KOLF21J CRISPRi Gene Perturbation Atlas, Harmonizome

Up-regulated genes (269):
ABCB4, ABCB5, ABCC6, ACE, ACRV1, ADAM12, ADAM8, ADAMTS4, AFAP1L2, AKR7A2, ALOXE3, ANGPTL3, ANGPTL4, ANO9, ARF5, ARMC8, ARMCX5-GPRASP2, ARRDC1, ART3, ATAD3A, ATOSB, BCAN, BIK, BMP1, BUD23,
C10orf90, C1orf116, C20orf203, C2CD2L, C2orf80, C3, C3orf49, C5orf47, C8orf48, CACNA2D2, CAPN1, CARD6, CBLN1, CCDC102A, CCDC160, CCDC34, CCDC73, CD248, CD37, CD4, CDC25C, CEBPZOS, CEP162, CFAP221, CHL1,
CLSTN2, CNGA4, CNKSR2, CNTN4, COL19A1, COL8A2, CPEB2, CRACR2A, CRYBA4, CSPG4, CXCR4, CYLC1, CYP27A1, CYSRT1, DDIT4L, DEPDC4, DHCR24, DIABLO, DLC1, DNAJC28, DRC12, DUSP26, DYNLT5, DZIP1L, EED,
EFNA1, ELFN2, ENPP3, ENTPD2, EOLA1, EPOP, ETNPPL, F2RL3, FABP12, FAM240C, FAS, FBRS, FLNC, FLRT3, FN3KRP, FSCN1, GABBR2, GABRR3, GAS1, GCNT7, GGACT, GIPC1, GJA4, GLB1L2, GLDN,
GLIS1, GLP1R, GLYATL3, GLYCTK, GMFG, GMNC, GMPR, GPCPD1, GPR68, GPRC5B, GRAMD2A, H2AC4, H2BC8, H4C1, H4C16, HCRT, HEYL, ICAM5, IDUA, IGFBP6, IGSF5, IGSF6, IL17D, INHBA, INKA1,
INPP5D, IQCN, IRAG1, IRF7, ISOC1, JAG2, JUN, JUNB, KCNB1, KCNC1, KLC2, KLK13, KPNB1, KTI12, LAMP1, LCTL, LENG9, LHFPL1, LIN37, LRRC26, LRRC46, LSMEM1, LTF, LXN, LY6G5B,
LYG1, LYSMD3, LYST, MAD1L1, MAFA, MAGIX, MARCHF11, MARCHF4, MASP1, MEOX2, MFNG, MGAT4A, MMAA, MMRN2, MOK, MUC20, NDUFC2, NHLH1, NKAIN2, NKD1, NKX3-1, NLRP2, NOS2, NPHS1, NRN1L,
NTRK2, OLIG1, ONECUT3, OPRK1, OPRM1, OR10A2, PABPC1L2A, PCBP4, PCDHB15, PGM5, PITX3, PKLR, PLEKHG4, PM20D1, PNMA6A, POLR2J2, PP2D1, PPAN, PPP1R3C, PRPH, PRRT4, PTCH1, PUS3, RAB7B, RAP1B,
RARB, RASAL1, REP15, RGPD1, RPH3A, RSPH4A, SACM1L, SAXO4, SAXO5, SCCPDH, SCN10A, SCT, SDAD1, SDR16C5, SELENBP1, SEMA4F, SEMG1, SERPIND1, SH2B2, SHLD3, SLC12A1, SLC15A1, SLC26A8, SLC38A8, SLC6A11,
SLC8A3, SLC9A9, SMC1B, SMIM41, SNX1, SPAG6, SPATA16, SPATA17, SPDYE12, SPDYE3, SPTBN5, STRC, SULT1A1, SUSD4, SYTL3, TBC1D10C, TBX22, TEP1, TESMIN, TLL2, TMEM200C, TMEM220, TMEM81, TMPRSS9, TNFSF4,
TOR4A, TRIM69, TSHZ1, TSSK6, TUBB2B, TXK, UPK1A, UPK2, VPS9D1, VSTM2B, WDR81, YWHAE, ZC3H13, ZC3HAV1L, ZEB2, ZNF571, ZNF586, ZNF639, ZNF879
